Compound: acetazolamide
Species: Homo sapiens
Database: DSigDB
Evidence: expression signature from Connectivity Map microarrays

Up in PC3 cells (1):
- TAF9B (TATA-box binding protein associated factor 9b)
